Set: AA-13-DN24_0.1uM
Species: Homo sapiens
Database: Harmonizome dataset NIBR DRUG-seq U2OS MoA Box Gene Expression Profiles
Description: Dose=0.1uM, Eliprodil, NMDA Antagonists targeting GRIN1 (Novartis, 60703)
Link: https://pubchem.ncbi.nlm.nih.gov/compound/60703
Set type: drug perturbation
Association: gene-drug perturbation associations by differential expression of gene following drug perturbation
Measurement: gene expression by RNA-seq

Increased expression (20):
- FAU (FAU ubiquitin like and ribosomal protein S30 fusion)
- RPS12 (ribosomal protein S12)
- TMSB10 (thymosin beta 10)
- POLR2L (RNA polymerase II, I and III subunit L)
- PTTG1 (PTTG1 regulator of sister chromatid separation, securin)
- UBA52 (ubiquitin A-52 residue ribosomal protein fusion product 1)
- UQCRQ (ubiquinol-cytochrome c reductase complex III subunit VII)
- RPL26 (ribosomal protein L26)
- APRT (adenine phosphoribosyltransferase)
- ATP6V0B (ATPase H+ transporting V0 subunit b)
- ROMO1 (reactive oxygen species modulator 1)
- PSMB1 (proteasome 20S subunit beta 1)
- PSMB3 (proteasome 20S subunit beta 3)
- COX5B (cytochrome c oxidase subunit 5B)
- GSTO1 (glutathione S-transferase omega 1)
- RPL31 (ribosomal protein L31)
- RPS27A (ribosomal protein S27a)
- PHPT1 (phosphohistidine phosphatase 1)
- MORF4L1 (mortality factor 4 like 1)
- MYL6 (myosin light chain 6)

Decreased expression (42):
KPNB1, PKM, PPM1G, EEF2, AP3D1, COL4A2, ZNF574, TSR3, SLC61A1, TOR4A, VPS72, CALB2, MTCH1, STIP1, TLN1, BAG6, EIF3C, SF3B4, PFKM, FBXW9, ARHGDIA, ENO1, DDX54, RAB1B, LOC112694756,
ZC3H14, PSMF1, LOXL2, TRAF4, TK1, DNAJC11, FKBP4, NR1D1, CLUH, CHMP1A, EEF1A2, TCOF1, DGKA, FTSJ3, PCNX2, ADO, ATP6V0C
